Organism: Homo sapiens
Source: Harmonizome dataset NIBR DRUG-seq U2OS MoA Box Gene Expression Profiles
Set type: drug perturbation
Association: gene-drug perturbation associations by differential expression of gene following drug perturbation
Measurement: gene expression by RNA-seq

Increased expression (2):
CCT7 HNRNPC

Gene set: AC-20-SO29_0.1uM
Dose=0.1uM, Fluvoxamine, 5-HT Reuptake Inhibitors targeting SLC6A4 (Novartis, 5324346)
Link: https://pubchem.ncbi.nlm.nih.gov/compound/5324346
